Gene set: LJP009 HEPG2 24H-regorafenib-0.37
Species: Homo sapiens
Database: Enrichr library LINCS L1000 Chem Pert
Set type: genes differentially expressed after treatment with a drug or compound
Resource: https://clue.io/

Up-regulated or higher (44):
- ACAA1 (acetyl-CoA acyltransferase 1)
- AKR1C3 (aldo-keto reductase family 1 member C3)
- ALDH4A1 (aldehyde dehydrogenase 4 family member A1)
- AP1S2 (adaptor related protein complex 1 subunit sigma 2)
- APOC1 (apolipoprotein C1)
- CDKN2C (cyclin dependent kinase inhibitor 2C)
- CHI3L2 (chitinase 3 like 2)
- CLIC3 (CLIC family member 3)
- DBI (diazepam binding inhibitor, acyl-CoA binding protein)
- DDIT4 (DNA damage inducible transcript 4)
- FADS1 (fatty acid desaturase 1)
- FGFR3 (fibroblast growth factor receptor 3)
- GRAMD2B (GRAM domain containing 2B)
- GSTA4 (glutathione S-transferase alpha 4)
- HDGFL3 (HDGF like 3)
- HMOX1 (heme oxygenase 1)
- HOXA5 (homeobox A5)
- HPGD (15-hydroxyprostaglandin dehydrogenase)
- IGSF3 (immunoglobulin superfamily member 3)
- KCNJ16 (potassium inwardly rectifying channel subfamily J member 16)
- KYNU (kynureninase)
- MAMLD1 (mastermind like domain containing 1)
- MEIS1 (Meis homeobox 1)
- MINDY1 (MINDY lysine 48 deubiquitinase 1)
- MS4A6A (membrane spanning 4-domains A6A)
- NCOA4 (nuclear receptor coactivator 4)
- NPC2 (NPC intracellular cholesterol transporter 2)
- NSDHL (NAD(P) dependent 3-beta-hydroxysteroid dehydrogenase NSDHL)
- NXT2 (nuclear transport factor 2 like export factor 2)
- OBSL1 (obscurin like cytoskeletal adaptor 1)
- OXTR (oxytocin receptor)
- PDZK1 (PDZ domain containing 1)
- POSTN (periostin)
- QKI (QKI, KH domain containing RNA binding)
- QPRT (quinolinate phosphoribosyltransferase)
- RAB4A (RAB4A, member RAS oncogene family)
- RGS1 (regulator of G protein signaling 1)
- RPS27L (ribosomal protein S27 like)
- SCD (stearoyl-CoA desaturase)
- SESN1 (sestrin 1)
- SORD (sorbitol dehydrogenase)
- TUSC3 (tumor suppressor candidate 3)
- UGT2B28 (UDP glucuronosyltransferase family 2 member B28)
- ZFAND6 (zinc finger AN1-type containing 6)

Down-regulated or lower (78):
- AEBP1 (AE binding protein 1)
- AKAP12 (A-kinase anchoring protein 12)
- ALDH1A3 (aldehyde dehydrogenase 1 family member A3)
- ANXA1 (annexin A1)
- AQP3 (aquaporin 3 (Gill blood group))
- CA12 (carbonic anhydrase 12)
- CALD1 (caldesmon 1)
- CAST (calpastatin)
- CCN1 (cellular communication network factor 1)
- CCN2 (cellular communication network factor 2)
- CD52 (CD52 molecule)
- CD9 (CD9 molecule)
- CEACAM6 (CEA cell adhesion molecule 6)
- CEMIP2 (cell migration inducing hyaluronidase 2)
- CFH (complement factor H)
- CILP (cartilage intermediate layer protein)
- CLEC11A (C-type lectin domain containing 11A)
- CLEC2B (C-type lectin domain family 2 member B)
- CRABP1 (cellular retinoic acid binding protein 1)
- CXCL14 (C-X-C motif chemokine ligand 14)
- DUSP6 (dual specificity phosphatase 6)
- EMP1 (epithelial membrane protein 1)
- ENC1 (ectodermal-neural cortex 1)
- EREG (epiregulin)
- EZR (ezrin)
- F2RL1 (F2R like trypsin receptor 1)
- F3 (coagulation factor III, tissue factor)
- FHL2 (four and a half LIM domains 2)
- FILIP1L (filamin A interacting protein 1 like)
- FOSL1 (FOS like 1, AP-1 transcription factor subunit)
- GBP1 (guanylate binding protein 1)
- GLRX (glutaredoxin)
- HK2 (hexokinase 2)
- HLA-DQB1 (major histocompatibility complex, class II, DQ beta 1)
- HPRT1 (hypoxanthine phosphoribosyltransferase 1)
- IER3 (immediate early response 3)
- IGF1 (insulin like growth factor 1)
- IGF2BP3 (insulin like growth factor 2 mRNA binding protein 3)
- IGFBP7 (insulin like growth factor binding protein 7)
- IGLL1 (immunoglobulin lambda like polypeptide 1)
- ITPR1 (inositol 1,4,5-trisphosphate receptor type 1)
- KIT (KIT proto-oncogene, receptor tyrosine kinase)
- KRT23 (keratin 23)
- LDLR (low density lipoprotein receptor)
- LEF1 (lymphoid enhancer binding factor 1)
- LGALS3 (galectin 3)
- MAFF (MAF bZIP transcription factor F)
- MBNL2 (muscleblind like splicing regulator 2)
- MMP9 (matrix metallopeptidase 9)
- MUC4 (mucin 4, cell surface associated)
- MUC5B (mucin 5B, oligomeric mucus/gel-forming)
- NELL2 (neural EGFL like 2)
- NRN1 (neuritin 1)
- NRP1 (neuropilin 1)
- NT5E (5'-nucleotidase ecto)
- PALLD (palladin, cytoskeletal associated protein)
- PHLDA1 (pleckstrin homology like domain family A member 1)
- PHLDA2 (pleckstrin homology like domain family A member 2)
- PLS3 (plastin 3)
- PTGER2 (prostaglandin E receptor 2)
- RCAN2 (regulator of calcineurin 2)
- RGCC (regulator of cell cycle)
- RGL1 (ral guanine nucleotide dissociation stimulator like 1)
- RGS5 (regulator of G protein signaling 5)
- S100P (S100 calcium binding protein P)
- SAT1 (spermidine/spermine N1-acetyltransferase 1)
- SERINC5 (serine incorporator 5)
- SERPINE1 (serpin family E member 1)
- SFRP4 (secreted frizzled related protein 4)
- SLC12A2 (solute carrier family 12 member 2)
- SPARCL1 (SPARC like 1)
- SPRY1 (sprouty RTK signaling antagonist 1)
- STK39 (serine/threonine kinase 39)
- STS (steroid sulfatase)
- SYT1 (synaptotagmin 1)
- THBS1 (thrombospondin 1)
- UPP1 (uridine phosphorylase 1)
- WT1 (WT1 transcription factor)
